# PDE4C

Organism: Homo sapiens
Source: Harmonizome dataset LINCS L1000 CMAP CRISPR Knockout Consensus Signatures
Set type: gene perturbation
Association: gene-gene associations by differential expression of gene A following perturbation of gene B
Measurement: gene expression by L1000 assay

phosphodiesterase 4C, cAMP-specific. The protein encoded by this gene belongs to the cyclic nucleotide phosphodiesterase (PDE) family, and PDE4 subfamily. This PDE hydrolyzes the second messenger, cAMP, which is a regulator and mediator of a number of cellular responses to extracellular signals. Thus, by regulating the cellular concentration of cAMP, this protein plays a key role in many important physiological processes. Alternatively spliced transcript variants encoding different isoforms have been described for this gene.[provided by RefSeq, Jul 2011] (NCBI Entrez Gene Database, 5143)

Increased expression (249):
CHAC1 ANXA1 HSPB1 DKK1 MYO1B S100A10 CEMIP PSAT1 HSPD1 CXCL8 S100A7 EXOC5 ALCAM HSP90AA1 SPRR3 CAPRIN1 ASS1 TPBG FZD6 BEX3 XPO7 SPRR2B CXADR CLDND1 CANX
ALDH5A1 IL33R RGCC BTG3 SET HERPUD1 TFPI2 CHEK1 HOXB7 HLA-DRA HSPA5 MMP12 EIF5 CSRP2 CALB1 BCAT1 LTBP1 CCL14 CCNG1 MYO1C UBA6 ERAP2 MCL1 GNA13 PTBP3
BDNF KRT5 CARMIL1 DEFB1 ANKS1B DNAJA1 KRCC1 S100A2 PDE4B SLC35G2 PCDH9 MYOF SGPP1 NEBL TRAM1 TRIM22 SLC2A5 AUTS2 RCN2 EIF2S3 MKNK2 SPRR1B CAV2 YWHAZ DCTN4
NPM1 CAV1 LRRN3 KCTD20 ANXA2P2 UBR5 SPRR1A KIF18A NUDT21 RCAN1 HAL SYT1 PLS3 CASP2 MED6 NMRK1 HSPE1 ABHD17B ZWILCH SCARB2 SRSF1 POPDC3 PRKCA UBE2B PRNP
PUM2 RNFT1 DAXX HIP1 DCBLD2 EIF6 HSP90AB1 UBE2H TRIM29 DAZAP2 SLC7A11 GRB7 TMOD3 MAP2K6 KLF7 GTF2I PLAU ATF6 TP63 FERMT1 SHCBP1 CTSZ EMC2 ATF3 RBMS1
ZFAND5 MAP1LC3B ATAD2 CLIC5 DSG3 SMC6 LAMP3 FLI1 ME2 KIF23 CAST TACSTD2 ITGA2 SLC38A2 C6orf62 NOLC1 DNAJC10 C11orf58 GNAI3 RIDA TAF9B ESRP1 HSP90B1 HMBOX1 ZMYND11
PRIM2 WNK1 TOX GLE1 AZIN1 DONSON CALCRL MET RRAS2 PI3 SLC7A6 GULP1 TPD52L1 RHOBTB3 ZNF395 TWSG1 SELE DPYS CCN2 GGH LRRFIP1 BTF3P11 MRPL18 PRAME WARS1
SIRT3 NR4A2 ADIRF RANBP9 RAB3GAP2 TYRP1 SPINK5 RDX PDIA6 PIGP OGA KLF6 CCND1 IFT57 BHMT SGK1 MBD1 ELAVL1 RAB11FIP1 SERINC1 BID CERS2 PSMD5 ATP6V1C1 MXI1
PAPPA IPO7 BMP4 ERO1A GINS4 HACD3 CHRNA5 DARS1 PSMA1 BMP7 CADM1 XRCC5 DIP2C GART CDKN1A MCM10 TNFAIP3 GNAS SNAPC3 TCP1 MBTPS2 MKI67 CLCA4 RNF14 VSNL1
CAPN7 IARS1 SNAP25 NDC1 KLK10 ABI2 CSNK1A1 TBL1XR1 FXR1 GARS1 FZD3 PELI1 CDC42SE1 PBK TP53I3 YIPF5 HSPH1 COPB1 PERP CTTN IGF2BP2 PABPC3 PDIA3 GAB2

Decreased expression (249):
LTF SSBP2 DLK1 APOD PROM1 GNA11 TIMM17B ADO DNAJA3 WDR7 HOPX PEG3 AZGP1 PDLIM3 CILP TMSB15A GPX3 GAS1 TPSAB1 CCL19 PLIN2 DGKZ SH3BGRL PLA2G2A AKR1C3
SKIC2 SFRP1 SFRP4 IQGAP2 SLC44A4 AGR2 CST3 SERPINF1 STK26 KRT7 DES H1-2 AMDHD2 METRN TCF4 RAMP1 EMP3 KCND3 ABHD17A CD320 CTSH SLC24A3 RTN2 LGALS13 PDGFRA
TGFB1 KYNU DUSP5 EPHX1 MLPH MSC KANK2 AFP SDF4 LDOC1 TSPAN15 GSTT1 MUC5B FKBP1B SLC25A11 SMYD3 NAPA SNCA RAB20 OGFOD3 NCAM1 AKR7A2 MAF CRIP2 MFAP5
G6PD PBX1 WDR13 NUCB1 REEP1 ENC1 FXYD6 EML3 SMAD7 ABCB6 PLAAT4 DCN RTN1 SMTN RNASE1 NUPR1 IMPA2 MEIS2 MAGED1 HSD17B2 ATG4B TRIB2 SCAND1 ANPEP PLN
RNF19B CDC20 SPRED2 PDGFRL NADK TOX3 SIDT2 MARCKSL1 PRKCZ COL6A2 PBXIP1 DCLK1 MMP1 GNB2 PLD3 PDLIM5 TMEM158 GRAMD4 MAP2K2 MCOLN1 NBL1 TGFBI LGALS2 KIAA0930 NPY1R
SORBS1 LY6E BST2 CCND2 PTP4A3 SCG5 SPRY1 EFHD2 CENPT CDC34 ZNF593 PDLIM7 LYZ COLEC12 CP TFF2 AMIGO2 ANXA10 KCNE4 EHBP1L1 NT5DC2 CHRDL1 TFF3 LOXL1 AKT1
PKM CLIC2 PAM16 FABP4 NANOG GGA1 COL16A1 CPVL LTBP2 STK25 PRKAR2B COX7A1 AKR1B10 DAPK1 RAPSN SETBP1 PLBD1 MGP GUCY1B1 HAMP SELENOP ALDH2 UROD POLR2E AURKAIP1
ABCA2 TLE2 FGFR3 ASPN NSMF CHIC2 SLC6A8 PRKCB HIC2 PLCB3 REC8 MAZ ZBED1 THOC6 FBLN2 TLN1 HEPH PRSS8 PDPK1 MMP9 DMPK LSR PDE2A CCDC92 IRAK1
TNFRSF14 NDUFB7 ECI1 CENPB ANKRD10 PLOD2 SULT1A2 SULT1A1 MICAL1 MMP7 MB MRPL12 CLEC7A CCL5 GSDME SLC46A3 SRPX KLHDC3 OLFM4 MICALL2 LSP1 CHST2 RBPMS CCDC69 TYMP
TSPAN13 FASN ZZEF1 TAX1BP3 ELAPOR1 GCNT3 H2AC25 CCR1 VPS37B OGDH PDGFC APOA1 CYP1B1 FAAP100 FTH1 NDUFA3 MGRN1 PROCR TFPI CDK11A LTBP4 S100P DPT DAPK3

Link: https://ncbi.nlm.nih.gov/gene/5143
